H3C13
Homo sapiens, Harmonizome dataset CM4AI KOLF21J CRISPRi Gene Perturbation Atlas

H3 clustered histone 13 (NCBI Entrez Gene Database, 653604)

Set type: gene perturbation
Association: gene-gene perturbation associations by differential expression of gene A following perturbation of gene B
Measurement: gene expression by RNA-seq

Increased expression (257):
SLC22A10, TM4SF1, CASP4, TM4SF20, AMTN, OSR2, FRMD1, VSTM2A, AIFM3, CD300A, OLIG1, HCRTR2, TM4SF5, RAX, GLUD2, PLEKHG7, SLC6A18, ENPP6, LRRD1, CHRNG, ZSCAN5B, ROBO4, RXFP2, IZUMO3, HEATR9,
CYP2E1, TCAF2, THRSP, RNF133, TMC8, THSD1, AIPL1, MYL3, ITIH6, ABCA6, HIC1, GAD1, EMCN, CAMK1G, BMP3, PRDM12, FAM216B, GUCY2F, ZNF556, C1orf141, EDDM3A, TMEM71, LCN10, KCNE4, KCNE1,
PRSS36, IFI6, WNT8A, SCIN, LOC124901872, VN1R2, ADGRG7, DNAAF1, STMN4, PROC, FCMR, TSPAN8, F5, ABCA9, CCDC42, PRG4, ALX3, PTH1R, H3-5, SPATA31H1, EXOC1L, PRRT1B, CIMAP1B, LOC122526780, TENT5D,
H2AC1, RTL9, DNAAF8, MATCAP2, VEGFD, COX8C, GDF6, ITK, PCDHB13, ARL5C, OAS2, PCDHA2, RAB44, IL12RB1, RLBP1, OR2A5, GRXCR1, FPR2, CHRD, CD48, MEOX2, PLEK2, IL1R1, C9, SBSN,
TCF23, SLC12A3, PRR18, KLRF1, SH3TC1, BHLHA9, NHLRC4, ZNF98, PODN, OTC, RORC, BOLL, IHH, IL1A, PLA1A, KLK11, PTGDR, CATIP, LIMS3, ADIRF, FSHR, SPATA9, DMRTA2, VMO1, CYP4Z1,
CHIT1, MS4A7, PLA2G4D, ALOXE3, TNN, CNTF, SOWAHD, KCNK3, LRRC43, DEFB107B, TIGD6, KLHL41, NPPA, TP53AIP1, APOH, TDRD10, HKDC1, APOC4, FBXO39, RASGRP4, ZNF534, C8G, PLCD4, FAT3, IL17B,
CD101, DKK2, CD27, NYX, IGIP, VPREB3, ZC2HC1B, KCNA3, KCNA2, LMX1A, TPH1, CYP4B1, ADRA2A, IL33, HSD11B1, ANXA8, FGF18, AMN, SIGLEC15, VAV1, CLCA1, AQP1, CD86, CD8B, NR5A1,
INCA1, IDI2, BCL2L15, C4BPA, TMEM156, TGM4, PPP1R3A, GPR78, PLA2G4B, KCNIP4, MLIP, CER1, TICAM1, FYB2, DCAF6, RHBDL1, AIF1L, ATP2B4, RBM33, BRSK2, NR2C1, UMPS, TMED5, FIZ1, GPD2,
WRNIP1, MTHFSD, GNB1, STX1A, HEY2, OTX1, UBE2K, CCDC158, COX10, GRIN3A, BRICD5, PKP4, DHX15, ABHD11, PDGFB, STX16, HJURP, AP4S1, UBE4A, RBM26, PLA2G10, IFIT1B, LLGL2, CLGN, ADAP1,
DPRX, STAR, ADAMTSL1, GPCPD1, PNPO, AQP5, CNGA1, ZNF280D, HACL1, NME6, RASGRF2, CYTH1, ITSN1, AGO3, ZNF790, NOL4, CORO1B, SOX15, TMEM139, CABP1, RABGAP1, RP2, MTHFD1L, PRPSAP1, ERCC6,
DST, RETREG2, TLN1, TOX3, CNTN1, CRYBG1, TSR1

Decreased expression (138):
IFIT2, SPON2, PLET1, SPHK1, OTOA, GYS2, SAPCD1, EDN3, CNDP1, CD177, SHE, INHBA, APOB, DCAF12L2, PARVG, UGT3A1, TCF24, TMC2, DHH, RSPH1, SULT1A3, MB, KASH5, PARP10, SEZ6L,
SLC16A13, GGTA1, CSDC2, PTPN22, PARP3, EPOP, MMP28, SPATA12, SMOC1, PARP12, PDIA3, SLC44A3, MET, P4HTM, PFN2, DLGAP5, NSFL1C, PTMA, KCP, MVP, SRI, TRMT1L, TNS1, SYNPO2, ECSCR,
EPHX2, RAC1, ARAP2, POLR1H, TXNL1, YPEL3, ADGRE5, KIAA2012, NLGN3, CFAP299, RPGRIP1, S100A16, NPIPB6, RAB40A, NANOS1, TPM2, NACAD, QRFPR, CAMKK1, SKIC8, PSMA5, AKR1A1, SLC25A23, BST1, PSME2,
PSMD3, PAK5, NLRX1, FOSL1, BTN3A3, BMP8A, ECE1, AMACR, CDC42SE1, TP53RK, DCUN1D4, SRSF3, RPL7A, IFT140, ZNF709, CDT1, C11orf24, ELMOD1, PSMB5, ASS1, AP3M2, PPFIBP1, SLC68A1, UQCRC1, BPHL,
STK38, DMD, PTPRA, EXTL3, PPOX, SSRP1, DLEU7, DCUN1D3, ZDHHC1, SEC14L6, ZNF408, NDUFS3, CYP2B6, SMC1B, CISD1, NPFFR2, DZIP1L, ADA2, RIOX2, KRT10, HMGA2, RPL18, MARCHF7, ZSCAN32, GALNS,
RPL6, PPFIA3, LEMD3, SAC3D1, ENOPH1, RAP1GDS1, RPRM, ILF3, TERF1, PCDH1, HMOX2, CNOT7, IPO4
